# CPC007 VCAP 6H-geldanamycin-10.0

Organism: Homo sapiens
Source: Enrichr library LINCS L1000 Chem Pert
Set type: genes differentially expressed after treatment with a drug or compound
Resource: https://clue.io/

Up-regulated or higher (127):
COL8A2 ERLIN1 RFPL2 COQ8A DVL1 LIG3 EEF1E1 DICER1 MELK KIF18B ITGA10 SOD2 TPM1 HNRNPA3 RBM15B SIKE1 PRX PTK2B PRKAG2 RPL39L POLG2 SLC29A1 RPA2 ASRGL1 CNGB3
CDHR1 JPT2 REEP4 RBFOX1 MVB12B RITA1 MNAT1 ATG4B PPP1R14B GRID2 CYP2W1 LHFPL6 PLXDC1 RPA1 AKAP8L FBXO9 CRK TBC1D1 CHD5 SLC22A1 DPF2 PPARG SPPL2B SERPINB13 CLOCK
GDI2 PRB1 CFAP68 C5 CHAF1B AHR HSPH1 PHGDH DMD UBE3B SOX11 DHFR EML3 NPEPL1 CAPRIN1 SSTR3 EDA STIMATE FRS3 HSP90B1 APAF1 CLU EDA2R APOOL PCDH7
CRY2 CENPC ENSA ZNF329 CRISP3 RFX1 PWP1 NFIB C2CD5 CNTNAP2 CEP72 CBLL1 PRG4 RPL18 SYNRG KLHL21 PKLR FNBP1 RIMS2 IL17RC SPINK2 MIA2 CNTN1 STXBP2 FZD1
IARS1 GPRASP3 MARS1 SRC CROCC CHST5 CEP68 CD80 NQO2 EPN2 BSPRY FAM107A PLXNA1 COCH ANGPT2 RREB1 CCL25 SLC30A10 BBLN SLC3A2 THRA RRP8 TFDP1 NREP ARID5A
JUN ZNF586

Down-regulated or lower (31):
ARFIP1 ARID5B ATP6V1D CACNG2 CALU CAPG CAPNS1 CASP3 CD7 CDH2 CEP83 CMA1 CNOT4 COPB2 DHX29 EED EIF4EBP1 ENDOU FKBP4 FOLH1 GABRG2 GPR161 ITFG2 LLPH MAPKAPK2
NUP210 PAFAH1B3 PSMG1 RFX5 TGFBR2 ZNF451
